Organism: Homo sapiens
Source: Harmonizome dataset LINCS L1000 CMAP Chemical Perturbation Consensus Signatures
Set type: small molecule perturbation
Association: gene-small molecule associations by differential expression of gene following small molecule perturbation
Measurement: gene expression by L1000 assay

Increased expression (182):
ARNT2 HMGN1 ASPH TMEM248 HDAC2 GGA2 NAXD MBD4 COLEC10 KANK2 RASA1 REPIN1 GPSM3 BUB1B SRRM1 GSE1 PTPRF NIT1 ANP32A NAA11 GRAMD1B PCID2 SLC20A2 TCF12 COMT
RRAGA TPD52L1 UFC1 DHX32 MPHOSPH6 NRN1 EEF1AKMT3 GGA3 MYO10 P2RY10 SLC29A1 DLG3 ZNF74 MRPS14 LTF UCP1 ALDH9A1 CD59 KCNN2 SERBP1 CLK2 BCLAF1 ATP4B PDE8B DNMT1
SNX13 FUT9 ZNF239 RABEP1 SON TPTE PTPRJ CTLA4 EIF4H CA9 ADAM9 PHKA1 PHOX2A DPY19L2P2 RFX7 NBPF10 CCT8 RAD23B LRP5 INPP1 IGFBP3 NOTCH2 NUP205 TDRD12 POLDIP3
CSGALNACT1 RYK DYNLT1 ANXA1 KIDINS220 SPDL1 TJP1 TIMP4 PAX9 PIEZO1 DPP3 BZW1 SDCBP ATAT1 NCAPD2 PTPN12 MAGEA8 NDUFS2 NINL TCERG1 MET TCIRG1 NR0B1 STEAP3 PRUNE1
CLEC4M ZHX3 PEX11A DEK ZNF204P PERP DLK2 WASF2 NECAP2 AARS1 MAPK1IP1L C22orf46P USP16 RBFOX2 GPR37 ILF3 TMEM231 KLHL12 TMEM43 CREBZF TOX3 PTPN7 MMP16 ADAM5 SCAMP1
PRCP GBE1 CDC5L SCUBE3 YWHAQ CAPRIN1 CWC25 MUS81 VPS35L PUM1 HDDC2 INPPL1 TCF7L1 HDHD5 STX4 MTREX SMC4 FARP1 PPFIA4 FAM114A1 EYA2 PDGFC GTF2A2 GNAT3 CBLIF
ERBIN GABRB1 KRIT1 KLRG1 PIAS3 IMMT MAGEA10 IVNS1ABP PKD1 SH3BGRL CUL4A RBM4B LOC155060 PTGES3 GPR132 RO60 CSTB NFE2L3 RAB25 GABRP ITGA10 RAF1 ZSCAN31 CNIH1 RGL2
ROCK1 PLA2G5 ABCG1 DCTD ENAH IFNA14 PRAME

Decreased expression (191):
NUP93, SLC68A1, ATP1A3, NAT1, MBD1, FKBP1B, EBNA1BP2, LGALS3BP, BIN3, BLK, ACSM1, IFI27, RUNX1, HEYL, IL33R, EPYC, UPK3A, REEP4, KCNQ2, KCNMB4, CSF3, SPINT1, ACOT8, BST2, TEX264,
CENPO, PNMA2, PPEF1, CALY, HOXD1, FTO, ZMAT4, SYT1, KANK3, FBXO2, GNA15, LRRC20, NAA10, IGF1, PEBP1, MMP17, MRPL52, NAT8B, MCUR1, LYPD1, TNFSF4, ACE2, PTGER4, CDHR5, KCNIP2,
UGT2A3, BRSK2, TMEM140, SLC66A2, LAMC3, PSMC3IP, CCDC69, TMEM160, ATP6V1B1, RPH3A, HTR3A, MIPEP, ASAH1, VPREB1, RETREG2, CLDN3, UBTD1, SV2C, ICAM4, FANCA, TNNT3, ZBTB24, ADIRF, HPS1, SLC48A1,
UROS, NOS2, DRICH1, ITPKA, ITPKC, SEM1, CES1P1, PSPC1, F11R, CCDC25, DDN, CDK5R2, ICAM5, AREL1, FER, OR10H1, MX2, P3H4, KIF5A, SERPINA1, SRPX2, MMP2, BATF3, OXT, COX5B,
MT4, GSDMD, DNPEP, SETD3, SNCA, RDH14, MYL3, CCDC85C, ATP5MC1, ABCB1, DNAAF8, MFAP4, SGPL1, ENDOG, NEFM, LSM7, NOVA2, TSLIG3A, ICAM2, DRD4, TUBA8, CDHR2, P2RX3, SELE, IGF2-AS,
APC2, FZD4, MXRA7, P2RY6, NMRK2, CHPF, BCAP31, IBA57, SEC24C, PRKCG, SPSB1, CD79B, GPR32, ENOX1, TRAIP, ZFR2, TMEM115, HABP4, CNPPD1, TMUB2, MARCHF2, PNPO, SAP30BP, ATP6V0A2, RASSF1,
RBFOX1, FBXO21, TEK, CHRNA1, CCNT1, MPHOSPH9, CYP1A1, APOLD1, MAP4, AURKAIP1, SLC17A1, TRIM37, GP9, CYP2W1, RAPGEF5, PTGDS, GALNT6, NPHS1, TPM3, CCNA1, TTLL5, PPP3CC, ACKR3, POLA1, PDZD7,
ATOX1, DSC2, KLHL28, MBL1P, MATN4, FLT4, CBR3, ABHD2, ADCYAP1R1, KRT1, CLIC5, HMHB1, TNFAIP6, CEP162, NR4A1, MAPK8IP2

Gene list: BRD-K95688447
